Rislenemdaz
Homo sapiens, Enrichr library Proteomics Drug Atlas 2023

Set type: proteins whose abundance changes after treatment with a compound
Resource: https://www.nature.com/articles/s41587-022-01539-0

Up-regulated or higher (146):
ABHD5, ABITRAM, ADPRHL1, AFG1L, ANAPC16, AP4S1, ATE1, ATG4D, ATMIN, ATP5PF, ATXN7, AUNIP, B3GALNT1, CASP10, CCDC85B, CCPG1, CCT6B, CD320, CDK14, CELSR3, CENPH, CEPT1, CERS6, CIRSR, CLCN5,
COA5, COMMD3, COQ3, CUX2, DENND2D, DERPC, DESI1, DHX35, DOLPP1, E2F2, ENO1, EWSR1, EXT1, FAM241A, FANCL, FBLIM1, FBXL16, FYRD1, GABPB2, GCNT1, GMCL2, GMIP, GPHRA, H1-4, HYLS1,
IFITM3, IFT70A, ING1, INHBA, ITGB5, KCTD21, KLF13, LENG9, LIFR, LRRC45, LRRC8D, LRRIQ1, LSM3, LYRM1, MGA, MIEN1, MINDY3, MKS1, MLLT6, MRPL12, MRPL35, MRPL50, MYO19, NAGPA, NBEA,
NDFIP2, NEMP1, NFKBIE, NRM, PAPOLG, PAQR7, PCSK6, PCSK9, PGS1, PLEKHA3, PLIN2, PRELID3B, PRKAB2, PRKD3, PROSER3, RAPGEF5, RASSF3, RDH10, RLIM, RPL23A, S100A5, SBSN, SEMA4G, SETD9, SH3YL1,
SIDT2, SIPA1L2, SLC1A4, SLC2A3, SLC35A4, SLC35B2, SLC35E1, SON, SPIN2B, STC2, STK16, SUPT7L, TADA2A, TANGO6, TCEA2, TCEA3, THAP9, TLL2, TMBIM6, TMEM192, TMEM248, TRAF5, TTC3, TUB, UBE2E2,
UBE2J1, UBQLN1, UPP1, UQCRFS1, VPS52, VWDE, WSB1, YBX3, YPEL5, ZFHX3, ZFP64, ZMYM5, ZMYND19, ZNF142, ZNF239, ZNF267, ZNF324, ZNF397, ZNF646, ZNF696, ZNF76

Down-regulated or lower (144):
- PPP2R2D (protein phosphatase 2 regulatory subunit Bdelta)
- RPGR (retinitis pigmentosa GTPase regulator)
- MTHFR (methylenetetrahydrofolate reductase)
- DGKE (diacylglycerol kinase epsilon)
- YIPF6 (Yip1 domain family member 6)
- TM7SF2 (transmembrane 7 superfamily member 2)
- CLK4 (CDC like kinase 4)
- CDCA3 (cell division cycle associated 3)
- TTBK2 (tau tubulin kinase 2)
- CEBPZOS (CEBPZ opposite strand)
- PMF1 (polyamine modulated factor 1)
- PEX11B (peroxisomal biogenesis factor 11 beta)
- HSPA1L (heat shock protein family A (Hsp70) member 1 like)
- CALHM2 (calcium homeostasis modulator family member 2)
- STMN2 (stathmin 2)
- THAP11 (THAP domain containing 11)
- PRKCQ (protein kinase C theta)
- ARG2 (arginase 2)
- ASTE1 (asteroid structure-specific endonuclease 1)
- CNBP (CCHC-type zinc finger nucleic acid binding protein)
- PRKCH (protein kinase C eta)
- FBXO33 (F-box protein 33)
- RAB30 (RAB30, member RAS oncogene family)
- MT1X (metallothionein 1X)
- ZNF581 (zinc finger protein 581)
- EIF3C (eukaryotic translation initiation factor 3 subunit C)
- BOK (BCL2 family apoptosis regulator BOK)
- CCNDBP1 (cyclin D1 binding protein 1)
- PCGF3 (polycomb group ring finger 3)
- ACSM3 (acyl-CoA synthetase medium chain family member 3)
- NLGN2 (neuroligin 2)
- ALKBH7 (alkB homolog 7, RNA demethylase)
- PDE9A (phosphodiesterase 9A)
- KIAA0513 (KIAA0513)
- PRKD1 (protein kinase D1)
- MED6 (mediator complex subunit 6)
- SULT1C2 (sulfotransferase family 1C member 2)
- ZNF525 (zinc finger protein 525)
- MID1IP1 (MID1 interacting protein 1)
- NCOA4 (nuclear receptor coactivator 4)
- ZSCAN5A (zinc finger and SCAN domain containing 5A)
- IGFBP6 (insulin like growth factor binding protein 6)
- MRPL52 (mitochondrial ribosomal protein L52)
- TESK1 (testis associated actin remodelling kinase 1)
- USP46 (ubiquitin specific peptidase 46)
- UQCR10 (ubiquinol-cytochrome c reductase, complex III subunit X)
- EPDR1 (ependymin related 1)
- MCOLN2 (mucolipin TRP cation channel 2)
- PITX2 (paired like homeodomain 2)
- MYO15B (myosin XVB)
- RAP1B (RAP1B, member of RAS oncogene family)
- FBXO41 (F-box protein 41)
- ISL2 (ISL LIM homeobox 2)
- GAPDH (glyceraldehyde-3-phosphate dehydrogenase)
- BRD8 (bromodomain containing 8)
- LMBRD1 (LMBR1 domain containing 1)
- ZNF236 (zinc finger protein 236)
- ARFGAP3 (ARF GTPase activating protein 3)
- GPN2 (GPN-loop GTPase 2)
- UHMK1 (U2AF homology motif kinase 1)
- LAMA2 (laminin subunit alpha 2)
- ADAMTS7 (ADAM metallopeptidase with thrombospondin type 1 motif 7)
- SS18L1 (SS18L1 subunit of BAF chromatin remodeling complex)
- DNAH14 (dynein axonemal heavy chain 14)
- RELB (RELB proto-oncogene, NF-kB subunit)
- PRF1 (perforin 1)
- TENT5A (terminal nucleotidyltransferase 5A)
- DPYSL2 (dihydropyrimidinase like 2)
- PPP1R13B (protein phosphatase 1 regulatory subunit 13B)
- MKRN3 (makorin ring finger protein 3)
- CDK10 (cyclin dependent kinase 10)
- LYRM2 (LYR motif containing 2)
- ALS2CL (ALS2 C-terminal like)
- SLC39A4 (solute carrier family 39 member 4)
- GLMP (glycosylated lysosomal membrane protein)
- CBX7 (chromobox 7)
- KLHL5 (kelch like family member 5)
- CNTNAP1 (contactin associated protein 1)
- NSFL1C (NSFL1 cofactor)
- ZNF761 (zinc finger protein 761)
- G2E3 (G2/M-phase specific E3 ubiquitin protein ligase)
- ZNF580 (zinc finger protein 580)
- TIAM2 (TIAM Rac1 associated GEF 2)
- ACTB (actin beta)
- TRIM3 (tripartite motif containing 3)
- UBE2B (ubiquitin conjugating enzyme E2 B)
- IL27RA (interleukin 27 receptor subunit alpha)
- TRIB1 (tribbles pseudokinase 1)
- NFXL1 (nuclear transcription factor, X-box binding like 1)
- ZC3H10 (zinc finger CCCH-type containing 10)
- AASS (aminoadipate-semialdehyde synthase)
- SH2B2 (SH2B adaptor protein 2)
- TXNDC16 (thioredoxin domain containing 16)
- SCNN1A (sodium channel epithelial 1 subunit alpha)
- UBXN2A (UBX domain protein 2A)
- C2CD4C (C2 calcium dependent domain containing 4C)
- SPIRE1 (spire type actin nucleation factor 1)
- ZEB1 (zinc finger E-box binding homeobox 1)
- PPCDC (phosphopantothenoylcysteine decarboxylase)
- GUK1 (guanylate kinase 1)
- ZNF174 (zinc finger protein 174)
- SORBS1 (sorbin and SH3 domain containing 1)
- SH3BGRL3 (SH3 domain binding glutamate rich protein like 3)
- NAA38 (N-alpha-acetyltransferase 38, NatC auxiliary subunit)
- DPP4 (dipeptidyl peptidase 4)
- CDC42SE2 (CDC42 small effector 2)
- CPEB3 (cytoplasmic polyadenylation element binding protein 3)
- RNF34 (ring finger protein 34)
- ASF1B (anti-silencing function 1B histone chaperone)
- DPP8 (dipeptidyl peptidase 8)
- F13A1 (coagulation factor XIII A chain)
- MICOS10 (mitochondrial contact site and cristae organizing system subunit 10)
- HOXB4 (homeobox B4)
- UNC80 (unc-80 subunit of NALCN channel complex)
- MARCKS (myristoylated alanine rich protein kinase C substrate)
- TFPI (tissue factor pathway inhibitor)
- SNED1 (sushi, nidogen and EGF like domains 1)
- CDKN1C (cyclin dependent kinase inhibitor 1C)
- TOR4A (torsin family 4 member A)
- SUCO (SUN domain containing ossification factor)
- CCND3 (cyclin D3)
- ARRDC1 (arrestin domain containing 1)
- KLC3 (kinesin light chain 3)
- MPZL2 (myelin protein zero like 2)
- ENTPD7 (ectonucleoside triphosphate diphosphohydrolase 7)
- ACTBL2 (actin beta like 2)
- MARCKSL1 (MARCKS like 1)
- SEPTIN4 (septin 4)
- MMACHC (metabolism of cobalamin associated C)
- TMCO4 (transmembrane and coiled-coil domains 4)
- COX16 (cytochrome c oxidase assembly factor COX16)
- RBMS1 (RNA binding motif single stranded interacting protein 1)
- ZNF611 (zinc finger protein 611)
- APBA3 (amyloid beta precursor protein binding family A member 3)
- WASF3 (WASP family member 3)
- PIEZO2 (piezo type mechanosensitive ion channel component 2)
- RNASE4 (ribonuclease A family member 4)
- CYP1A1 (cytochrome P450 family 1 subfamily A member 1)
- ETV6 (ETS variant transcription factor 6)
- ZNF561 (zinc finger protein 561)
- GCH1 (GTP cyclohydrolase 1)
- EED (embryonic ectoderm development)
- PBX3 (PBX homeobox 3)
- SMARCD3 (SWI/SNF related BAF chromatin remodeling complex subunit D3)
